Organism: Homo sapiens
Source: Harmonizome dataset NIBR DRUG-seq U2OS MoA Box Gene Expression Profiles
Set type: drug perturbation
Association: gene-drug perturbation associations by differential expression of gene following drug perturbation
Measurement: gene expression by RNA-seq

Increased expression (7):
CDK4, MRPL41, RPL26, ELOB, UBE2T, EEF1D, CDC20

Gene set: AB-71-UV73_1uM
Dose=1uM, (3S)-3-amino-4-[5-[4-(4-chlorophenoxy)phenyl]tetrazol-2-yl]butanoic acid, inhibitor of leukotriene A4 hydrolase targeting LTA4H (Novartis, 91810405)
Link: https://pubchem.ncbi.nlm.nih.gov/compound/91810405
